Organism: Homo sapiens
Source: KnockTF
Method: differential expression after knockdown or knockout of a transcription factor or cofactor; direction is not given

Most changed genes, in the source's order (500):
OR13J1, GIMAP4, SLC38A11, TLX1NB, FGB, VSTM1, DEUP1, GBX1, KISS1R, TIE1, DKK2, FGFBP2, OR4D9, FAM9A, SAMD5, NEURL3, ADAMTS18, CTLA4, PDE6H, OR2Z1, TRPV3, INS-IGF2, H2BC1, FAM66E, MAB21L4,
ACSM4, TAAR1, CXCL14, NPPB, PNMA2, LRRTM1, TMEM255A, OTX2, GBA3, GZMA, LOC647012, SCGB1D4, C4orf51, TREML5P, SERPINA10, HRH4, GPR33, SHISAL2B, BMPER, LPL, CELA1, SIAH3, NEUROD2, IRAG1, LOC285456,
SHOC1, WASL, KLRC3, CPEB1, EDN2, PFN3, HEATR4, PLA2G4A, KCNJ16, SLCO2B1, NHLRC1, ARHGDIB, RBP5, FAM184B, NSG1, DCHS1, C11orf96, SMPX, PTPRT, LAD1, LAMP5, KBTBD12, LMO2, HULC, IGF2,
NKX3-2, PRSS1, SLC7A7, STYK1, SPINK13, UCA1, DDX25, TREML4, SAA1, INSC, MARVELD3, LGALS7, HGF, MC2R, MKRN9P, RAMP3, DHRS9, LTB, FA2H, LOC100287216, AADACL4, CD7, SNORD53, PTPRR, CSMD3,
TM4SF4, PDE6A, SYNPR, MUC5B, LOC285692, LRRTM4, ASB4, GSDMA, TDH, LOC728606, IL24, VSIG4, PRSS3, CASP14, NPTX1, ADGB, SBSN, FLRT3, SNORA36B, SPDYA, SPINK2, PRL, KRT6A, ITGAX, RABIF,
HHIPL1, KLHDC1, OR6N1, PPBPP2, OLIG1, EGOT, CXADR, PLCXD3, VANGL2, SLC22A6, BTNL8, CYB5R2, CABP1, BSX, GALNT17, CCDC102B, LOC401134, GABBR2, RHOH, CFHR3, GPR4, PRINS, ATP6V0A4, GKN2, MBL2,
OR4B1, SLC2A9, DHCR7, A2ML1, LRRC18, FOXA1, ISM2, IGFBP2, PARD3B, GAS7, AGR2, GABRG1, RASSF5, EPO, CA10, H1-8, SFTA2, STC1, SPINK6, HECW1, SLC17A3, INHBB, ACER1, DSEL, SSTR2,
FAM107A, PRSS38, COLEC12, FPR3, SPDYE8, TRIM31, RRAGD, MAP6, CFH, CIDEA, PAMR1, SNTG2, TMEM130, WNT6, OR4D11, GJB2, ATOH1, RAPGEF4, TGM4, NPAS4, ACSM2B, OGDHL, HRK, HYAL6P, PRKAA2,
ZNF415, ALOX12, ARRDC5, ZNF528, PROK2, LILRA5, MARCO, TESC, AIM2, PDIA2, STMN4, SPATA3, FREM2, PABPN1L, PHF7, SYPL2, RPS6KA5, KRTAP21-2, LOC100126784, TBX21, MPP4, MT1G, TBX10, GDNF, CD3G,
CCDC38, AQP12A, LOC100134368, CCNA1, LDLRAD4, F2RL2, AOC1, HES3, GDAP1L1, NOS1, HEPHL1, SPATA8, MPL, AFAP1L1, PALM3, ARHGDIG, ZFAT-AS1, HACD4, RAB27B, PRTG, TNFRSF17, ZNF114, ECSCR, SULT2A1, FBXO39,
LOC256880, FFAR2, ABCA13, CCDC42, ALOX5AP, KLRC4, SIGLEC15, DNAJC5B, TPSAB1, ANKK1, NHERF4, GALNT13, LRFN2, IFNL3, UCN2, BDNF-AS, FNDC5, LCN15, FRMD4B, CCDC85A, LYPD2, DEFB122, CA2, PAG1, SLC6A12,
CHRDL2, COL17A1, CYP7B1, HEYL, IL2RB, MLC1, TEX14, ZC2HC1B, SLC4A4, H1-9P, GAL3ST2, CFAP161, LOC402160, UCP1, EPCAM, SYT5, HAS2, LOC100289650, PROK1, TRIM63, ZIM2, NLRP12, OR2A7, PCDH12, BCO1,
ARHGEF6, FAM120A2P, IQCF6, CCL20, SCN4B, WHR1, NMUR1, IP6K3, SLC13A5, CPNE6, DNAI1, PCDH7, BARHL2, LRATD2, FLJ35390, CPLX1, S100A1, ANXA10, ADA2, SLC5A1, SNHG28, BICD1, CCKBR, EGR1, XAGE5,
ANKFN1, UTS2B, CNKSR1, FAM53A, SPATA31E1, GPR68, MYO15A, LOC100500773, LGI1, KRT26, MMP24, OXCT2, CCDC62, BMP10, LTBP2, TF, NAALADL1, TAFA2, PROKR1, SAMD7, TRAF3IP3, LOC729176, TAS2R4, IGSF21, CCL11,
SMCO3, GATA5, TMEM178A, RTL9, SPMIP3, FAM3D, TNFRSF11B, TJP3, PTPRB, BARHL1, MMP16, GJC2, OLR1, SPPL2C, TNP1, COL6A4P1, DYSF, ESX1, TNFAIP6, SLIT3, SLC24A5, IL40, ELANE, HMCN1, IRF6,
CYP26C1, PALM2AKAP2, OTOP3, SIGLEC8, MSLNL, MED29, TMEM154, COLEC10, MIEF2, SOX18, CLEC4GP1, ZNF705G, SLC47A1, LIN28B, FZD8, FAM3B, ZNF252P-AS1, NYAP1, CLEC4F, VAV3, SNORD114-14, NFAM1, CD80, SERTAD4, HAO2,
ADORA1, OR51D1, POU6F1, PLAAT1, SH3RF3, KLB, RORA, FLJ37201, ARHGAP25, MZT1, KRTAP5-8, DLX6-AS1, APOA5, PLPPR2, PKHD1L1, ADM, CDA, RASGRF1, KCNC4, SOX3, NCMAP, OR2F2, GAL3ST3, PAQR9, SEPTIN4,
COX8C, CCND2, IGDCC3, GPM6A, SYT17, FGL1, HIGD2B, ECEL1, MC3R, MGAT5B, BIRC7, PNCK, PLEKHA6, ESPN, NRADDP, CTSW, SLC28A3, CIDEB, TEX9, EIF4EBP2, FBLN2, TLR3, WFDC12, BMF, SLC10A1,
IL26, XDH, IL21, RAMP1, ZBTB10, NCR2, LHX6, AGTR1, SYT11, SERPINA4, FRZB, CASP1, GFRA4, LOC285375, NCF2, MEIOB, LYZL1, TGFB2, GTSF1, FAM181B, LIPM, MS4A7, SEPTIN3, FAM163B, ACTRT2,
SSTR1, LHX4, NT5E, MSANTD1, LGALS12, PCA3, ACP5, ART4, TBC1D30, KLHL30, SNORA29, LOC285441, FGG, GJD2, FOXA2, TEDDM1, IDO1, NGB, HHIP, AFAP1L2, SYNPO2L, NMNAT2, TBC1D28, IFNE, KRT6B

Perturbed factor: HIC1 (DataSet_01_205)
